CPC008 VCAP 24H-ncgc00167098-01-10.0
Homo sapiens, Enrichr library LINCS L1000 Chem Pert

Set type: genes differentially expressed after treatment with a drug or compound
Resource: https://clue.io/

Up-regulated or higher (27):
ACTL8, ANKRD27, AP3D1, APAF1, ARHGDIB, ASB1, ATP5MJ, BCKDHB, BCR, CDH18, CENPA, CLDN9, DAXX, DIAPH1, GFI1B, GPATCH3, GPR25, GTF2A1, HROB, KIFBP, LYRM1, OXCT1, PSME2, RPN1, STAT5B,
TIMM17B, ZC2HC1C

Down-regulated or lower (15):
LOX, SLC14A2, CYLD, CPNE6, AKAP13, CPN2, APBA1, C1orf35, CPOX, IL16, APOF, CPNE3, CYP51A1, CMPK1, DMWD
